# CPC006 EFO27 6H-tpca-1-10.0

Organism: Homo sapiens
Source: Enrichr library LINCS L1000 Chem Pert
Set type: genes differentially expressed after treatment with a drug or compound
Resource: https://clue.io/

Up-regulated or higher (80):
- CYP51A1 (cytochrome P450 family 51 subfamily A member 1)
- RPA1 (replication protein A1)
- B4GALT1 (beta-1,4-galactosyltransferase 1)
- ARHGAP25 (Rho GTPase activating protein 25)
- C5 (complement C5)
- NPEPL1 (aminopeptidase like 1)
- JAG1 (jagged canonical Notch ligand 1)
- ATF4 (activating transcription factor 4)
- JMJD6 (jumonji domain containing 6, arginine demethylase and lysine hydroxylase)
- CEP57 (centrosomal protein 57)
- HESX1 (HESX homeobox 1)
- CTSS (cathepsin S)
- C2CD5 (C2 calcium dependent domain containing 5)
- CYSLTR2 (cysteinyl leukotriene receptor 2)
- COQ8B (coenzyme Q8B)
- ADIPOR2 (adiponectin receptor 2)
- CCL25 (C-C motif chemokine ligand 25)
- BLOC1S1 (biogenesis of lysosomal organelles complex 1 subunit 1)
- RRP8 (ribosomal RNA processing 8)
- PRB1 (proline rich protein BstNI subfamily 1)
- IGFBP1 (insulin like growth factor binding protein 1)
- PUM2 (pumilio RNA binding family member 2)
- ING1 (inhibitor of growth family member 1)
- TM4SF1 (transmembrane 4 L six family member 1)
- CRB1 (crumbs cell polarity complex component 1)
- ADH5 (alcohol dehydrogenase 5 (class III), chi polypeptide)
- GRID2 (glutamate ionotropic receptor delta type subunit 2)
- TALDO1 (transaldolase 1)
- PIGF (phosphatidylinositol glycan anchor biosynthesis class F)
- DLEC1 (DLEC1 cilia and flagella associated protein)
- ADCK2 (aarF domain containing kinase 2)
- ASRGL1 (asparaginase and isoaspartyl peptidase 1)
- ADCY2 (adenylate cyclase 2)
- SNCA (synuclein alpha)
- AGPAT1 (1-acylglycerol-3-phosphate O-acyltransferase 1)
- RPL18 (ribosomal protein L18)
- AGK (acylglycerol kinase)
- ITGB4 (integrin subunit beta 4)
- IGSF9B (immunoglobulin superfamily member 9B)
- TRIM13 (tripartite motif containing 13)
- RBM15B (RNA binding motif protein 15B)
- ZNF492 (zinc finger protein 492)
- AHR (aryl hydrocarbon receptor)
- APBA1 (amyloid beta precursor protein binding family A member 1)
- ENTPD4 (ectonucleoside triphosphate diphosphohydrolase 4)
- COPS8 (COP9 signalosome subunit 8)
- SLC3A2 (solute carrier family 3 member 2)
- TANC2 (tetratricopeptide repeat, ankyrin repeat and coiled-coil containing 2)
- COPS7B (COP9 signalosome subunit 7B)
- RREB1 (ras responsive element binding protein 1)
- ITCH (itchy E3 ubiquitin protein ligase)
- OGT (O-linked N-acetylglucosamine (GlcNAc) transferase)
- CYP2W1 (cytochrome P450 family 2 subfamily W member 1)
- COCH (cochlin)
- CYP2A7 (cytochrome P450 family 2 subfamily A member 7)
- REEP4 (receptor accessory protein 4)
- NCAPD2 (non-SMC condensin I complex subunit D2)
- GNL2 (G protein nucleolar 2)
- CYB561 (cytochrome b561)
- BCL2 (BCL2 apoptosis regulator)
- AGAP2 (ArfGAP with GTPase domain, ankyrin repeat and PH domain 2)
- RNH1 (ribonuclease/angiogenin inhibitor 1)
- PKLR (pyruvate kinase L/R)
- INPP5D (inositol polyphosphate-5-phosphatase D)
- INF2 (inverted formin 2)
- BBS10 (Bardet-Biedl syndrome 10)
- PRDM16 (PR/SET domain 16)
- ITGA2 (integrin subunit alpha 2)
- PPP1R14B (protein phosphatase 1 regulatory inhibitor subunit 14B)
- TOR1AIP1 (torsin 1A interacting protein 1)
- AK2 (adenylate kinase 2)
- CRLF3 (cytokine receptor like factor 3)
- GBX1 (gastrulation brain homeobox 1)
- MNAT1 (MNAT1 component of CDK activating kinase)
- CEP135 (centrosomal protein 135)
- COPS7A (COP9 signalosome subunit 7A)
- ATP2C1 (ATPase secretory pathway Ca2+ transporting 1)
- PDGFA (platelet derived growth factor subunit A)
- PIN1 (peptidylprolyl cis/trans isomerase, NIMA-interacting 1)
- EYA2 (EYA transcriptional coactivator and phosphatase 2)

Down-regulated or lower (72):
- AAK1 (AP2 associated kinase 1)
- ABCC3 (ATP binding cassette subfamily C member 3)
- ADRA1A (adrenoceptor alpha 1A)
- AGO2 (argonaute RISC catalytic component 2)
- ALDH18A1 (aldehyde dehydrogenase 18 family member A1)
- ALMS1 (ALMS1 centrosome and basal body associated protein)
- ANO10 (anoctamin 10)
- AQP1 (aquaporin 1 (Colton blood group))
- ARID5B (AT-rich interaction domain 5B)
- ATN1 (atrophin 1)
- ATP6V0C (ATPase H+ transporting V0 subunit c)
- ATXN10 (ataxin 10)
- AVIL (advillin)
- AZI2 (5-azacytidine induced 2)
- BTN2A2 (butyrophilin subfamily 2 member A2)
- BZW1 (basic leucine zipper and W2 domains 1)
- C2CD2L (C2CD2 like)
- C6orf62 (chromosome 6 open reading frame 62)
- CARMIL1 (capping protein regulator and myosin 1 linker 1)
- CCL5 (C-C motif chemokine ligand 5)
- CLCNKB (chloride voltage-gated channel Kb)
- CLDN7 (claudin 7)
- CLEC16A (C-type lectin domain containing 16A)
- COLGALT2 (collagen beta(1-O)galactosyltransferase 2)
- DCUN1D4 (defective in cullin neddylation 1 domain containing 4)
- DNTTIP2 (deoxynucleotidyltransferase terminal interacting protein 2)
- DTNB (dystrobrevin beta)
- EHMT1 (euchromatic histone lysine methyltransferase 1)
- EIF4B (eukaryotic translation initiation factor 4B)
- ELAVL1 (ELAV like RNA binding protein 1)
- ELOVL5 (ELOVL fatty acid elongase 5)
- EPB41L2 (erythrocyte membrane protein band 4.1 like 2)
- ESR1 (estrogen receptor 1)
- FMO2 (flavin containing dimethylaniline monoxygenase 2)
- FPGS (folylpolyglutamate synthase)
- GAR1 (GAR1 ribonucleoprotein)
- GLRA3 (glycine receptor alpha 3)
- GNA14 (G protein subunit alpha 14)
- GPAA1 (glycosylphosphatidylinositol anchor attachment 1)
- HDC (histidine decarboxylase)
- HEY1 (hes related family bHLH transcription factor with YRPW motif 1)
- HNRNPH2 (heterogeneous nuclear ribonucleoprotein H2)
- IL16 (interleukin 16)
- ITIH3 (inter-alpha-trypsin inhibitor heavy chain 3)
- ITPR1 (inositol 1,4,5-trisphosphate receptor type 1)
- KIR3DL1 (killer cell immunoglobulin like receptor, three Ig domains and long cytoplasmic tail 1)
- LDLRAP1 (low density lipoprotein receptor adaptor protein 1)
- LMO4 (LIM domain only 4)
- MELK (maternal embryonic leucine zipper kinase)
- MX2 (MX dynamin like GTPase 2)
- NALF2 (NALCN channel auxiliary factor 2)
- NOL7 (nucleolar protein 7)
- NOTCH2 (notch receptor 2)
- NPAS2 (neuronal PAS domain protein 2)
- NRG1 (neuregulin 1)
- PAX8 (paired box 8)
- PLEKHH3 (pleckstrin homology, MyTH4 and FERM domain containing H3)
- PMAIP1 (phorbol-12-myristate-13-acetate-induced protein 1)
- PODNL1 (podocan like 1)
- PPP2R3C (protein phosphatase 2 regulatory subunit B''gamma)
- PRPF18 (pre-mRNA processing factor 18)
- RAB11FIP2 (RAB11 family interacting protein 2)
- STX1A (syntaxin 1A)
- TRIB1 (tribbles pseudokinase 1)
- TSPAN3 (tetraspanin 3)
- TXNRD1 (thioredoxin reductase 1)
- UBE3C (ubiquitin protein ligase E3C)
- WSB1 (WD repeat and SOCS box containing 1)
- XPNPEP2 (X-prolyl aminopeptidase 2)
- ZNF821 (zinc finger protein 821)
- ZNF83 (zinc finger protein 83)
- ZNF862 (zinc finger protein 862)
